# GSE211151 2 V 4 PROGESTERONE HUMAN

Organism: Homo sapiens
Source: Enrichr library RummaGEO DrugPerturbations 2025
Set type: genes differentially expressed after treatment with a drug or compound
Resource: https://rummageo.com/

Up-regulated or higher (310):
AAK1, AARS1, ABCC3, ABCG1, ACBD3, ADAMTS1, AFDN, AFF2, AGAP1, AKNA, ALDH1L1, AMMECR1L, ANK2, ANXA3, AREG, ARFGEF3, ARG2, ARHGAP35, ARHGAP42, ARHGEF2, ARHGEF28, ASAP2, ASNS, ATF3, ATF6,
ATP2C2, ATP7B, ATXN1, BACH2, BEND7, BEST1, BMAL1, BRD2, BRIP1, BTG1, C1orf21, CBX4, CCN2, CCNI, CCPG1, CD55, CDC42EP1, CDYL2, CEBPG, CFAP73, CLASP1, CLINT1, CLIP1, COBLL1, COG3,
CREBRF, CSRNP1, CSRNP2, CSRP1, CTIF, CYP4F11, DAAM1, DDIT3, DDR2, DGKD, DMXL2, DNAJB9, DOCK11, DOCK3, DUSP16, DUSP5, EGFR, EGR1, EIF1, EPAS1, EPB41, EPS15, ERC2, ERFE, ERICH2,
ERN1, ERO1B, ERRFI1, ESRP1, ETV5, FAM117B, FBLIM1, FBLL1, FERMT2, FHL2, FLCN, FNIP1, FOS, FOSB, FOSL2, FOXC1, FOXJ3, FOXP2, FRAS1, FTH1, FUT1, GAB2, GADD45A, GALNT3, GARS1,
GCAT, GCC2, GDA, GDF15, GFPT1, GFPT2, GOLGA4, GOLGA8B, GOLT1A, GPAT3, GRB10, GTF2IRD1, GTPBP2, HERPUD1, HES6, HIVEP2, HKDC1, HMBOX1, HMX3, HRK, HSPA9, HYOU1, ICA1, ICA1L, ID4,
IFRD1, IGFBP5, ILRUN, IRF2BP2, ITPR3, JAK1, JMJD1C, JMY, JUN, KCMF1, KIF5C, KLF5, KLF6, KLHDC7B, KRT80, LAMA4, LAMP3, LARP1B, LARP6, LARS1, LGALS3, LITAF, LNX2, LOC102724023, LONRF1,
LOX, LYPD6B, MAFG, MAP1B, MAP1LC3B, MAST2, MED13L, MED8, MERTK, METAP2, MITF, MMP1, MOSPD2, MROH1, MSANTD3-TMEFF1, MTHFD2, MXD1, MYLIP, MYO10, MYO1D, MYO5B, NADK2, NAMPT, NBAS, NBEA,
NCOR1, NEDD4, NFE2L2, NFIL3, NIBAN1, NPIPA2, NR1D2, NT5C2, NUCB2, NUPR1, OCLN, OPRK1, OSBPL6, OSER1, PABPC1L, PAG1, PARD3B, PCDH1, PCGF1, PDE4D, PDE7A, PDLIM3, PELI1, PGPEP1, PHF2,
PICALM, PLAU, PLCG2, POLR3D, PPARG, PPFIA1, PPM1E, PPM1K, PPP1R12B, PPP1R15A, PROSER2, PTK2, PXDC1, R3HDM2, RAB33B, RAB39B, RAB3IL1, RAB5A, RAP1GAP, RASGEF1B, RCOR3, RGS16, RND3, RNF144B, RSRC2,
RUSC2, SARS1, SBF2, SEC14L1, SEL1L, SEPHS2, SERPINB8, SERPINE2, SESN2, SGTB, SH3RF1, SHISA3, SIAH2, SIN3B, SLC22A15, SLC25A37, SLC43A1, SLFN5, SLTM, SMAD7, SMAD9, SNTB1, SNX9, SOCS4, SPIRE1,
SQSTM1, SRGAP1, SRGAP2C, SRXN1, ST6GAL1, STK24, STX3, SVIL, SYBU, SYDE2, SYNE3, SYT7, TACC2, TAOK3, TBC1D20, TCEA1, TEAD1, TES, TFCP2L1, TLCD2, TM6SF1, TMCC3, TMEM39A, TNFRSF10B, TNKS2,
TRIB3, TRIO, TRMT11, TRPV6, TSC22D3, TSLP, TTBK2, TUBE1, TULP4, TUT4, UNC5B, UPP1, USP53, USP54, VEGFA, WAC, WARS1, WASL, WIPI1, XBP1, YAP1, ZBTB10, ZBTB21, ZC3H7A, ZCCHC8,
ZFAND3, ZFP36, ZFP36L1, ZNF410, ZNF550, ZNF571, ZNF641, ZNF770, ZNF841, ZUP1

Down-regulated or lower (105):
DHRS2 RTL8B PARP1 UBA1 ZNF738 TPM3 HES2 MRPS23 KPNA2 CDCA8 ESPL1 EIF4EBP2 CSTF3 HSPE1 MKI67 BUB1B TMEM97 CCT3 KIF11 FANCI PSMD1 EFR3B KIAA1217 PPIF PSMB3
EIF4E2 LSM3 CILP ALDH18A1 MEX3A MSN MRPL18 H2AC4 HSP90AB1 HSP90AA1 PRIMA1 MCM4 H3C7 NCAPD2 CDCA5 TOMM40L NME1 PBX1 TACSTD2 PGR CPSF6 CHD4 SLC6A6 JPT2 PYDC1
VANGL1 MVK ANXA2 PCLAF SACK1D DIDO1 TM2D2 EPN3 KIF20A DGCR8 EIF4A3 NRG4 ATP5MC1 SFPQ CYB5B ESCO2 UBAP2L TUBB KANSL1 RNF138 TNNC1 UBE2L3 DHX9 PSMB7 FAIM
FEN1 ULBP3 CRISPLD2 HNRNPM WDR33 TPX2 PIK3R2 CCNA2 GNPDA1 RRP36 SLC16A10 PRDX1 SPC25 CLSPN SLC35B4 ZWINT GINS1 KLHDC7A PTTG1 RBM12 PCDHGC3 DNAJA1 EPHA5 ZC3HAV1 TIMM8B
VCP DAG1 REXO2 HSPA8 SF3B3

Study: GSE211151
